Set: BRD-K44227013_ponatinib_MCF7_24_h_3.33_um
Species: Homo sapiens
Database: Harmonizome dataset LINCS L1000 CMAP Signatures of Differentially Expressed Genes for Small Molecules
Set type: small molecule perturbation
Association: gene-small molecule associations by differential expression of gene following small molecule perturbation
Measurement: gene expression by L1000 assay

Increased expression (68):
- 1060P11.3
- ACTB (actin beta)
- ALDH4A1 (aldehyde dehydrogenase 4 family member A1)
- AMDHD2 (amidohydrolase domain containing 2)
- ASNS (asparagine synthetase (glutamine-hydrolyzing))
- ATP1B1 (ATPase Na+/K+ transporting subunit beta 1)
- CA2 (carbonic anhydrase 2)
- CALD1 (caldesmon 1)
- CAMK2N1 (calcium/calmodulin dependent protein kinase II inhibitor 1)
- CCNG2 (cyclin G2)
- CES2 (carboxylesterase 2)
- CRTAP (cartilage associated protein)
- CRYBG1 (crystallin beta-gamma domain containing 1)
- CSTA (cystatin A)
- CYP1B1 (cytochrome P450 family 1 subfamily B member 1)
- DDIT4 (DNA damage inducible transcript 4)
- DUSP1 (dual specificity phosphatase 1)
- ENPP2 (ectonucleotide pyrophosphatase/phosphodiesterase 2)
- ENPP4 (ectonucleotide pyrophosphatase/phosphodiesterase 4)
- EPHA3 (EPH receptor A3)
- FHL1 (four and a half LIM domains 1)
- GATM (glycine amidinotransferase)
- GLS (glutaminase)
- GSN (gelsolin)
- GUSBP11 (GUSB pseudogene 11)
- H2AC6 (H2A clustered histone 6)
- H2BC5 (H2B clustered histone 5)
- H2BC8 (H2B clustered histone 8)
- IFI27 (interferon alpha inducible protein 27)
- IGFBP2 (insulin like growth factor binding protein 2)
- IGL (immunoglobulin lambda locus)
- ITPR2 (inositol 1,4,5-trisphosphate receptor type 2)
- JCHAIN (joining chain of multimeric IgA and IgM)
- KRT14 (keratin 14)
- LGALS4 (galectin 4)
- MARCHF8 (membrane associated ring-CH-type finger 8)
- MCOLN1 (mucolipin TRP cation channel 1)
- MS4A1 (membrane spanning 4-domains A1)
- NDRG2 (NDRG family member 2)
- OLFM4 (olfactomedin 4)
- PBLD (phenazine biosynthesis like protein domain containing)
- PCK2 (phosphoenolpyruvate carboxykinase 2, mitochondrial)
- PHGDH (phosphoglycerate dehydrogenase)
- PIK3R3 (phosphoinositide-3-kinase regulatory subunit 3)
- PLCB4 (phospholipase C beta 4)
- PLEKHA5 (pleckstrin homology domain containing A5)
- PRUNE2 (prune homolog 2 with BCH domain)
- PSAT1 (phosphoserine aminotransferase 1)
- RAB40B (RAB40B, member RAS oncogene family)
- REG1A (regenerating family member 1 alpha)
- RHOB (ras homolog family member B)
- RPL39L (ribosomal protein L39 like)
- RPS4Y1 (ribosomal protein S4 Y-linked 1)
- RRAGC (Ras related GTP binding C)
- RTN1 (reticulon 1)
- SCD (stearoyl-CoA desaturase)
- SLC39A8 (solute carrier family 39 member 8)
- SLC3A1 (solute carrier family 3 member 1)
- SPINK2 (serine peptidase inhibitor Kazal type 2)
- SPRR1A (small proline rich protein 1A)
- SPRR1B (small proline rich protein 1B)
- SPRR2B (small proline rich protein 2B)
- TCN1 (transcobalamin 1)
- TFAP2A (transcription factor AP-2 alpha)
- TSC22D3 (TSC22 domain family member 3)
- TXNIP (thioredoxin interacting protein)
- VDAC1 (voltage dependent anion channel 1)
- WWP1 (WW domain containing E3 ubiquitin protein ligase 1)

Decreased expression (57):
- ADAMTS5 (ADAM metallopeptidase with thrombospondin type 1 motif 5)
- AKR1C1 (aldo-keto reductase family 1 member C1)
- AKR1C2 (aldo-keto reductase family 1 member C2)
- ALDOA (aldolase, fructose-bisphosphate A)
- APOA1 (apolipoprotein A1)
- APOB (apolipoprotein B)
- APOE (apolipoprotein E)
- ATF3 (activating transcription factor 3)
- ATP2A2 (ATPase sarcoplasmic/endoplasmic reticulum Ca2+ transporting 2)
- BTG3 (BTG anti-proliferation factor 3)
- CCND2 (cyclin D2)
- COL3A1 (collagen type III alpha 1 chain)
- COL6A3 (collagen type VI alpha 3 chain)
- COPS4 (COP9 signalosome subunit 4)
- CX3CR1 (C-X3-C motif chemokine receptor 1)
- CXCL8 (C-X-C motif chemokine ligand 8)
- DHRS2 (dehydrogenase/reductase 2)
- EMG1 (EMG1 N1-specific pseudouridine methyltransferase)
- EPCAM (epithelial cell adhesion molecule)
- FBXL12 (F-box and leucine rich repeat protein 12)
- FGA (fibrinogen alpha chain)
- FGG (fibrinogen gamma chain)
- FILIP1L (filamin A interacting protein 1 like)
- GPM6B (glycoprotein M6B)
- GPRC5A (G protein-coupled receptor class C group 5 member A)
- GTF2A2 (general transcription factor IIA subunit 2)
- HAL (histidine ammonia-lyase)
- HEPH (hephaestin)
- HIC2 (HIC ZBTB transcriptional repressor 2)
- HOPX (HOP homeobox)
- HPGD (15-hydroxyprostaglandin dehydrogenase)
- ITM2A (integral membrane protein 2A)
- KLF10 (KLF transcription factor 10)
- KRT19 (keratin 19)
- KRT7 (keratin 7)
- LAPTM5 (lysosomal protein transmembrane 5)
- LBH (LBH regulator of Wnt signaling pathway)
- LIF (LIF interleukin 6 family cytokine)
- LIMS1 (LIM zinc finger domain containing 1)
- MAFF (MAF bZIP transcription factor F)
- MAPKAPK5 (MAPK activated protein kinase 5)
- MYBPC1 (myosin binding protein C1)
- NDUFC2 (NADH:ubiquinone oxidoreductase subunit C2)
- NLRP2 (NLR family pyrin domain containing 2)
- PDGFRA (platelet derived growth factor receptor alpha)
- POSTN (periostin)
- RGCC (regulator of cell cycle)
- S100A6 (S100 calcium binding protein A6)
- SLC2A3 (solute carrier family 2 member 3)
- SMARCA1 (SNF2 related chromatin remodeling ATPase 1)
- SPARCL1 (SPARC like 1)
- SRGN (serglycin)
- TCIM (transcriptional and immune response regulator)
- TMEM158 (transmembrane protein 158)
- TMSB15A (thymosin beta 15A)
- TNFRSF21 (TNF receptor superfamily member 21)
- TOX3 (TOX high mobility group box family member 3)
